Organism: Homo sapiens
Source: Harmonizome dataset LINCS L1000 CMAP Signatures of Differentially Expressed Genes for Small Molecules
Set type: small molecule perturbation
Association: gene-small molecule associations by differential expression of gene following small molecule perturbation
Measurement: gene expression by L1000 assay

Increased expression (32):
TPD52L1, HSPB8, MSMO1, HERPUD1, SEZ6L2, LTF, 1060P11.3, SCGB1D2, FOLR1, BASP1, VCAM1, CHAC1, PDZK1, CX3CR1, TFF1, HSPA6, ASS1, PCK2, PSAT1, SHMT2, DDIT4, TXNIP, SLC7A11, CD24, XBP1,
L1CAM, HMGCS2, ASNS, BBOX1, CLDN3, SELENBP1, CBS

Decreased expression (43):
HCAR3 OLFM4 STON1 THSD7A IL1R1 TBX3 CAV2 MCM3 IRS2 CD93 ACTA2 THBS1 XYLT1 VWF LPL UPK1B CDC25A GINS2 KRT5 MFAP5 PLS3 GJA1 NID1 SERPINB9 HOXA5
CAV1 FEN1 ZDHHC6 KRT14 AKAP12 MSH6 CRIM1 FANCI TYMS RARRES1 SFN GBP2 FABP5 ZWINT MT1M TLCD3A TBC1D4 FBN2

Gene set: BRD-K64642496_-666_HCC515_6.0_h_40.0_um
